Organism: Homo sapiens
Source: Enrichr library LINCS L1000 Chem Pert
Set type: genes differentially expressed after treatment with a drug or compound
Resource: https://clue.io/

Up-regulated or higher (103):
- ANXA2P1 (annexin A2 pseudogene 1)
- DNAJC9 (DnaJ heat shock protein family (Hsp40) member C9)
- PNLIPRP2 (pancreatic lipase related protein 2 (gene/pseudogene))
- DNAH3 (dynein axonemal heavy chain 3)
- HSPH1 (heat shock protein family H (Hsp110) member 1)
- ATP6V0A1 (ATPase H+ transporting V0 subunit a1)
- C6orf62 (chromosome 6 open reading frame 62)
- NR0B2 (nuclear receptor subfamily 0 group B member 2)
- PTK2B (protein tyrosine kinase 2 beta)
- ATG4B (autophagy related 4B cysteine peptidase)
- BSPRY (B-box and SPRY domain containing)
- MNAT1 (MNAT1 component of CDK activating kinase)
- ZNF16 (zinc finger protein 16)
- ISOC1 (isochorismatase domain containing 1)
- KLHL21 (kelch like family member 21)
- OR10H2 (olfactory receptor family 10 subfamily H member 2)
- DERA (deoxyribose-phosphate aldolase)
- CENPC (centromere protein C)
- EPOR (erythropoietin receptor)
- ERG (ETS transcription factor ERG)
- CNGB3 (cyclic nucleotide gated channel subunit beta 3)
- AKAP8L (A-kinase anchoring protein 8 like)
- GDI2 (GDP dissociation inhibitor 2)
- RITA1 (RBPJ interacting and tubulin associated 1)
- ZNF91 (zinc finger protein 91)
- DNAJC24 (DnaJ heat shock protein family (Hsp40) member C24)
- AP1S1 (adaptor related protein complex 1 subunit sigma 1)
- DPH5 (diphthamide biosynthesis 5)
- EML3 (EMAP like 3)
- ATF4 (activating transcription factor 4)
- CZIB (CXXC motif containing zinc binding protein)
- ABHD5 (abhydrolase domain containing 5, lysophosphatidic acid acyltransferase)
- UBE3B (ubiquitin protein ligase E3B)
- ACO2 (aconitase 2)
- BAX (BCL2 associated X, apoptosis regulator)
- POLG2 (DNA polymerase gamma 2, accessory subunit)
- NOTCH1 (notch receptor 1)
- HSP90B1 (heat shock protein 90 beta family member 1)
- SLC30A10 (solute carrier family 30 member 10)
- BTF3 (basic transcription factor 3)
- GATA3 (GATA binding protein 3)
- GYG2 (glycogenin 2)
- CSNK1G1 (casein kinase 1 gamma 1)
- DICER1 (dicer 1, ribonuclease III)
- ZNF586 (zinc finger protein 586)
- MELK (maternal embryonic leucine zipper kinase)
- IGHM (immunoglobulin heavy constant mu)
- ZW10 (zw10 kinetochore protein)
- CDKN1C (cyclin dependent kinase inhibitor 1C)
- RER1 (retention in endoplasmic reticulum sorting receptor 1)
- DSG2 (desmoglein 2)
- FNBP1 (formin binding protein 1)
- HHEX (hematopoietically expressed homeobox)
- GADD45A (growth arrest and DNA damage inducible alpha)
- GNAQ (G protein subunit alpha q)
- PLCB3 (phospholipase C beta 3)
- HNF4G (hepatocyte nuclear factor 4 gamma)
- CNTN1 (contactin 1)
- ANXA2P2 (annexin A2 pseudogene 2)
- REG1CP (regenerating family member 1 gamma, pseudogene)
- TAF4 (TATA-box binding protein associated factor 4)
- EIF4A1 (eukaryotic translation initiation factor 4A1)
- FN1 (fibronectin 1)
- CCL19 (C-C motif chemokine ligand 19)
- AURKA (aurora kinase A)
- ARG2 (arginase 2)
- PRB1 (proline rich protein BstNI subfamily 1)
- BRD3OS (BRD3 opposite strand)
- ATXN2L (ataxin 2 like)
- CCHCR1 (coiled-coil alpha-helical rod protein 1)
- TMCO1 (transmembrane and coiled-coil domains 1)
- AKAP9 (A-kinase anchoring protein 9)
- C5 (complement C5)
- GTF2E2 (general transcription factor IIE subunit 2)
- PHGDH (phosphoglycerate dehydrogenase)
- CEP104 (centrosomal protein 104)
- BBX (BBX high mobility group box domain containing)
- ZKSCAN5 (zinc finger with KRAB and SCAN domains 5)
- FAM13A (family with sequence similarity 13 member A)
- H2AZ1 (H2A.Z variant histone 1)
- CCL25 (C-C motif chemokine ligand 25)
- CALM3 (calmodulin 3)
- DPYSL3 (dihydropyrimidinase like 3)
- DCTN5 (dynactin subunit 5)
- APOE (apolipoprotein E)
- BTD (biotinidase)
- CD44 (CD44 molecule (IN blood group))
- NREP (neuronal regeneration related protein)
- GALNT11 (polypeptide N-acetylgalactosaminyltransferase 11)
- RFPL2 (ret finger protein like 2)
- CAT (catalase)
- FGFR4 (fibroblast growth factor receptor 4)
- MAP3K7 (mitogen-activated protein kinase kinase kinase 7)
- GPN3 (GPN-loop GTPase 3)
- KIF5C (kinesin family member 5C)
- CCND3 (cyclin D3)
- CA12 (carbonic anhydrase 12)
- ADIPOR1 (adiponectin receptor 1)
- MYCBP (MYC binding protein)
- REEP5 (receptor accessory protein 5)
- KRIT1 (KRIT1 ankyrin repeat containing)
- HGD (homogentisate 1,2-dioxygenase)
- CHAF1B (chromatin assembly factor 1 subunit B)

Down-regulated or lower (71):
ZNHIT6 CEBPA METTL4 KRT5 ITGB3 BMP3 CASP10 IARS2 COL6A2 JMJD6 RARB KCND3 ZNHIT2 NRP1 ASMT NRF1 ENOPH1 EYA2 HNRNPH3 ARID5B TPI1 KIAA0509 ST3GAL6 FOXG1 ABCC8
STAT5B DPT CYP2A7 ZSCAN12 IGSF3 ASB4 ZSWIM1 DPF2 FGF14 DNAJB5 ZNF79 PDE4DIP ALOX5AP FPR2 VAPB NOC2L RADX DCUN1D4 CCL4 NR2F6 ZNHIT3 ZSCAN5A ZNF783 PHKB PMP22
DIPK2B ATP2B1 ABCF1 BHLHE40 INPP5B CCDC40 ATF1 IL22RA1 LPGAT1 EGFR ZSCAN16 PMPCA TCF12 CHRNG ZWILCH ZSCAN2 PNLIPRP2 GABRP USP14 CALD1 RPAP1

Gene set: CPC006 T3M10 6H-manumycin a-9.08
